# MK-212

Organism: Homo sapiens
Source: Enrichr library LINCS L1000 Chem Pert Consensus Sigs
Set type: genes differentially expressed after treatment with a drug or compound
Resource: https://maayanlab.cloud/sigcom-lincs/#/Download

Up-regulated or higher (246):
ABCG2 ACTA1 ACTC1 ADAMTS5 AGA AGT AKAP7 AKR1B10 ALDH1A1 ALDH3A1 ALOX5AP AMACR AMDHD2 APOD AQP3 AR ARF5 ARPP19 ATP6V1D BCHE BCL3 BDH1 BIN1 BNIP3 BTN3A1
C1QA C1R C1S C3 CA12 CAPNS1 CD14 CDC42EP4 CDK19 CDK2AP1 CEACAM1 CHI3L2 CHST2 CKB CLCA2 CLCN3 CNN3 COG5 COPS7A COXFA4L2 CP CPM CPSF4 CST3 CST7
CX3CR1 CXCL1 CXCL13 CXCL6 CXCL8 CYP7A1 DCAF6 DES DIO2 DMPK DNM3 DRC9 DST ECI2 ELP1 ELP5 ENO2 ENPP2 EZH2 F12 FAM3C FBXO3 FGF9 FIS1 FKBP11
FSD1 GABBR1 GALNT7 GCLC GEM GFAP GJA1 GNLY GPATCH8 GPER1 GPM6A GRB14 GRIA2 GSTA4 GYPC GZMA GZMB GZMK HERC6 HILPDA HLA-B HLX HP HPGD HSD11B1
IFI44L IFITM1 IFITM2 IGFBP2 IGFBP3 IKZF1 IL2RB IL32 ITGB4 ITK ITM2A JARID2 JMJD6 JUNB KCNMB1 KCNN2 KIF20A KIFAP3 KLHDC10 KLRK1 KMO KRT10 KRT14 KRT6A LAMA4
LGALS3BP LGALS8 LGALS9 LGR5 LIMA1 LMO4 LRP10 LSM7 LTBP3 LTF LY6D MAPKAPK2 MED24 MICAL3 MICU2 MMP12 MMP7 MMP9 MPPED2 MSX1 MUC5B MXRA7 MYBPC1 MYH3 MYLK
NDRG2 NDRG4 NEFH NES NKG7 NKX3-1 NMB NMT2 NRIP3 NRN1 NT5DC2 NUDT11 PCLAF PENK PHF11 PI3 PIN1 PLBD1 PLCB3 PLTP POLR1D POMGNT1 PPIC PPP2R5E PRF1
PRL PSMD3 PTCH1 PTGDS PTN PUF60 RAMP1 RASGRP1 RBM48 RELB RGN RGS2 RHOA RHOB RNF167 RNH1 RORA S100A9 SCARB1 SERPINB3 SERPINB4 SERPINB6 SERPINE2 SERPINF1 SIAH2
SLC1A3 SLC25A11 SLC25A4 SLC44A4 SLC6A8 SOD2 SORBS2 SOX11 SPARCL1 SPON2 SRC SRD5A1 SUB1 SUN2 SYNGR3 TAPBPL TARBP1 TBC1D31 TBC1D4 TCF4 TCN1 TFF3 TGM2 TLE5 TMEM14A
TMEM45A TNC TNFSF10 TPM2 TRAPPC3 TRIB2 TRIM13 TRIM16 TRIP6 TSPAN6 TTN TUBB2A TXNL4B UBE2S UBE3C UBL3 USP18 VLDLR WFDC2 XCL1 ZKSCAN1

Down-regulated or lower (245):
AASDHPPT, ACAT1, ACAT2, ACTA2, ADGRF5, ADGRG6, ADIPOQ, ADIRF, AIMP2, ALB, ALCAM, ANGPTL2, ANK3, ANXA1, ANXA3, AP1M2, APLP2, AREG, ARHGAP29, ARHGEF40, ARMCX1, ARNT2, ASCL1, ASPN, ASS1,
ATF3, ATIC, ATP6V0B, ATP8B1, AZIN1, BICC1, BTG3, CADM1, CALCA, CBFB, CBX3, CCN1, CCNE2, CD36, CD40, CDC42EP3, CDCA4, CDKN1A, CEP170, CEP57, CFD, CHEK1, CHST15, CLTB, COASY,
COBLL1, COL10A1, COL11A1, COL4A3, COMP, COPS8, CPE, CPT1A, CPVL, CRABP1, CREBZF, CSF3R, CTSC, CXADR, CXCL12, CYCS, CYP4B1, DAP, DDX21, DHRS2, DKK1, DNAAF5, DNAJC3, DOCK9, DUSP3,
E2F3, EAPP, ECHDC1, EIF3A, EIF5A, ENOPH1, ENPP1, EPB41L4B, EPCAM, ESRP1, EVI2A, EXOSC4, F2RL1, FABP4, FADS1, FAIM, FAM120A, FARP1, FBXL12, FBXO2, FBXO21, FGFR2, FHL1, FKBP5, FN1,
FOSB, FRMD4A, FST, FZD6, G0S2, GALNT3, GALNT6, GAS6, GCA, GDF15, GGCT, GNAS, GOLT1B, GPNMB, GPX7, GREM1, GULP1, HOXC6, HOXD1, HSD17B2, HSPD1, HYOU1, ID1, ID3, IFRD2,
IGF2BP2, IL1R1, INSR, IRAK3, ISYNA1, ITPR3, JAG1, KCNJ16, KCNK12, KLF6, KRT18, KRT19, KRT7, KRT8, L1CAM, LMO3, LSM5, MAGEA3, MAGEA6, MAP1LC3B, MBNL1, MCOLN1, MFAP5, MPO, MRE11,
MRPL18, MSH2, MSLN, MTFR1, MTMR2, MYO1B, NAXD, NBPF10, NDE1, NEBL, NFATC4, NOLC1, NUP93, PCM1, PDCD4, PDE2A, PDGFRL, PEG10, PELI1, PEX11A, PHF10, PIGP, PLAU, PLEKHM1, PLIN1,
PLIN2, PLLP, PLXNB2, PNN, POLR2K, POSTN, PPIB, PPIF, PPP3CA, PRELP, PROM1, PRPF40A, PRSS3, PTGIS, RAB11FIP1, RAP1GAP2, RAPGEF5, RBP4, RGS5, RIOX2, RNF38, RRAGD, RRS1, SCUBE2, SEC31A,
SEL1L, SGCE, SGK1, SH3TC1, SHQ1, SIM2, SKAP2, SLC20A1, SLC35F2, SLC38A1, SLC43A3, SLC6A14, SLC7A7, SLCO3A1, SPINK1, SPTSSA, SQOR, SRM, STX7, TES, TFDP1, THBS1, THBS2, THEMIS2, TLR4,
TM4SF1, TM9SF2, TMEM50B, TMT1A, TOB1, TPP1, TPP2, TREM1, TSPYL5, TWIST1, UBQLN2, UCP2, UMOD, USP22, VAT1, VTCN1, WIPI1, ZC2HC1A, ZNF165, ZNF93
